Organism: Homo sapiens
Source: Enrichr library LINCS L1000 Chem Pert
Set type: genes differentially expressed after treatment with a drug or compound
Resource: https://clue.io/

Up-regulated or higher (30):
AAGAB, ALOX5AP, BHMT2, C6orf62, CACNB2, CNOT1, CNPPD1, DAXX, DNAH6, DTNA, DYNC1LI1, EGFR, EHD2, EI24, EIF4G3, EYA2, GHR, HAVCR1, HEXB, HTR5A, IGHM, LYRM1, NOP14-AS1, NTRK2, OXCT1,
POLD4, RAB3GAP2, SLC14A2, SMC1A, SPAG7

Down-regulated or lower (36):
- ACSL5 (acyl-CoA synthetase long chain family member 5)
- AGK (acylglycerol kinase)
- AGPAT5 (1-acylglycerol-3-phosphate O-acyltransferase 5)
- AGRN (agrin)
- AIF1 (allograft inflammatory factor 1)
- AKTIP (AKT interacting protein)
- ALDH4A1 (aldehyde dehydrogenase 4 family member A1)
- APOC1 (apolipoprotein C1)
- ARID5A (AT-rich interaction domain 5A)
- ASGR2 (asialoglycoprotein receptor 2)
- ATP2C1 (ATPase secretory pathway Ca2+ transporting 1)
- CCNH (cyclin H)
- CENPC (centromere protein C)
- CREB1 (cAMP responsive element binding protein 1)
- CTNNA1 (catenin alpha 1)
- CYP1A1 (cytochrome P450 family 1 subfamily A member 1)
- DCLK1 (doublecortin like kinase 1)
- DSG2 (desmoglein 2)
- EEF1A2 (eukaryotic translation elongation factor 1 alpha 2)
- EGR1 (early growth response 1)
- EML3 (EMAP like 3)
- GYG2 (glycogenin 2)
- H4C4 (H4 clustered histone 4)
- INTS3 (integrator complex subunit 3)
- JADE2 (jade family PHD finger 2)
- KARS1 (lysyl-tRNA synthetase 1)
- KCNN3 (potassium calcium-activated channel subfamily N member 3)
- NPC1 (NPC intracellular cholesterol transporter 1)
- NRG1 (neuregulin 1)
- PLPP1 (phospholipid phosphatase 1)
- SMNDC1 (survival motor neuron domain containing 1)
- SPTAN1 (spectrin alpha, non-erythrocytic 1)
- TAFAZZIN (tafazzin, phospholipid-lysophospholipid transacylase)
- TMEM242 (transmembrane protein 242)
- UCP3 (uncoupling protein 3)
- ZMYM2 (zinc finger MYM-type containing 2)

Gene list: CPC010 VCAP 24H-tremulacin-10.0
